Organism: Homo sapiens
Source: Harmonizome dataset LINCS L1000 CMAP Chemical Perturbation Consensus Signatures
Set type: small molecule perturbation
Association: gene-small molecule associations by differential expression of gene following small molecule perturbation
Measurement: gene expression by L1000 assay

Increased expression (245):
HSP90B2P, MTO1, DUSP11, SEPTIN2, STK25, LGR5, ITGB5, IFNA7, CDK2, NDUFA10, UBE2A, CHST1, CBR1, NCK1, ZNF835, NMBR, TLR3, IFNA4, MTX2, TBC1D12, DCTD, IFNA16, SCP2, PPWD1, PTGS1,
MELK, POLR1HASP, RTF2, ARPC2, TRIP11, PIK3R4, CLEC2B, KLF8, MAP3K7, STX1A, KHDC4, NECAP2, IFNA17, UTP25, TUBB1, RTCA, SERPINI1, FASTKD2, RTP4, TRMT11, CYP2B6, GTF3C3, DR1, TTN, CXCL10,
STAM, CTAGE9, TMPO, HSPA1A, ST18, ATP2C1, CDC5L, GMCL1, TAP2, MNDA, DHX57, CDC16, EGLN1, LECT2, GABRA4, LPAR3, ANXA4, PDS5A, KRCC1, PAPSS1, PIR, MS4A2, ITGB1, POT1, DSP,
OR2S2, IDI2-AS1, NFX1, FLOT1, FCHSD2, HDAC2, TCF12, IFNA10, SH3BP4, PSMD1, SP100, HOXA2, SLC35A1, TAS2R14, TFAP2A, U2SURP, SEC14L5, RFC4, RIOK2, HLA-DOB, NFE2L3, CEL, TAAR2, PDE4DIP, HJURP,
CHRM2, ZNF638, STAU2, FAM20B, AZF1, RBM4B, CUL4A, LDB2, PTPRC, FN3KRP, IFNA14, MPL, BUB1B, FOXF1, SCGB1D1, SCFD1, RPS6KA5, KCNH2, TCERG1, GAD2, NEDD4, URI1, THAP9-AS1, MED17, ZNF451,
OR12D3, DRC11, HOXB2, GLYR1, MEFV, GYS2, ZNF507, SKIC3, SCGB1D2, SLC2A9, SMG8, ICMT, SRPK1, LINC00115, COPS5, ADAMTS6, TDP2, HOXB5, CYP2J2, LMAN1, ARHGAP24, CLEC1B, EYA1, IQCB1, ODAD2,
CELSR1, OR10H3, CA1, APOBEC3G, MYLIP, HFE, RNF114, ERAP2, EED, DNAJC9, CAMKV, SPG21, MRPS22, RRH, KIF5B, PLAA, PABPC1, TNFAIP8, SDS, SIPA1L1, PGGT1B, SORBS2, ANKS1B, WDR33, DRD5,
GAS6, NUP42, ZNF75D, ST6GALNAC5, ZNF814, NEB, SPRY1, APTX, EZH2, DYNC1LI1, RAB11A, RCOR1, SPATA2, SCGB2A1, UVRAG, POLR1C, IFNA21, OTC, EOLA2-DT, CD200, IK, RUFY1, TTC1, RPAP3, DDX1,
ADGRA2, SERPINE2, MYOF, PLSCR1, SYF2, COPB2, SENP6, FKBP15, PARP8, CXCL11, PTENP1, AKAP5, SF3B1, ZNF135, CD46, ITPRID2, NT5E, SPP2, MSH2, PCID2, ITIH4, CHMP2A, PTH2R, TBC1D19, NRGN,
GRIA2, ANKRD55, ZNF22, IFIT2, PKN2, CD69, PER3, PDE4C, EDRF1, FOXN3-AS2, AK5, PHF3, KIN, MMADHC, STX16, RSRP1, CYLC1, SEMA3A, SKAP1, DNAJC13

Decreased expression (264):
MT1X ENTPD6 VPS37B ACTMAP TMPRSS2 GCAT GATD3 GSTM2 RHBDD3 ADIPOQ CSK PLIN1 CSPG5 ERI3 PHF7 ARID5A PIWIL2 TTC19 AQP7 GSTM1 CIDEC MYBPC3 WSCD1 LEP CAPN5
POU3F2 PYGB ACHE TNXB DMRT1 BCAS3 GRK6 JAM2 NF2 SAMD4A SPATA6 KCNK10 NOP14-AS1 DDX11 AP5S1 ETFB JPT1 NOC4L POM121 ATP13A2 PYY2 NFIB MT1HL1 ADAMTSL2 GAS2L1
AOC3 OXCT2 SASH3 KIF1C SPI1 TIMP4 KLHDC8A ANK2 SSTR5 TRABD ZMAT5 LAMA2 COX5A TBL2 MAZ CRISPLD2 ZNF669 FANCA NOS2 GRTP1 ABHD14A TTC38 CTNND2 PDGFA CEBPA
GPX3 YBX2 PVR CLIP2 TNP1 DRG2 SH3GL1 SLC67A1 IDUA CD7 P2RX3 TERT HKDC1 GTF2F1 DDRGK1 ENDOG LIMK1 NDRG1 SMG6 ADAM17 MARCKSL1 ZSCAN2 ERCC1 BLTP2 NLGN3
UNC119B ECE1 ZNF79 SFRP5 RPGRIP1 SURF2 COPE G0S2 SFXN1 SPATA2L HDHD3 ZBTB16 TMEM214 CRYBB2 SLC4A7 SLC1A7 PTPRS PELP1 SGPL1 NRXN2 SFPQ PDSS2 DENND2B IRGQ ACTL7B
STAG3 MAPK1IP1L PTH1R DENND2A DECR1 ARPC4 SBF1 TAGLN THOC5 IMPDH2 EBF2 SLC6A11 MMP2 CNNM3 HMHB1 COMMD4 AKIRIN1 EEF1D ZNF821 PFKFB3 MAPKAPK3 PPP6R2 ACSL1 GFPT2 ACAD10
DDX4 ACACA CYP2A13 UPP1 RNFT2 CITED1 ADRA2B PDXK LIMD2 OSBPL7 MT1H NAA10 ZNF696 BIRC5 IFNAR2 ANKFY1 PINLYP KRT19 CLPP NEFH SMG7 CFAP410 SURF1 CDS2 SHC3
GATA4 CHIT1 TRIP10 ASTN2 VAV1 TTLL3 MAB21L1 NPHS1 MYBL2 LILRP2 SFXN3 BORCS6 CHSY1 PLA2G2D PIM1 NEUROG1 POMT2 DOCK3 MUC3A DHCR24 PGAP6 DTNA PTGDS TBC1D16 TP53TG5
SRPRB DEDD TRAPPC8 TIMP2 SLC7A6 CTSW ITPK1 SOBP ITIH5 BCL7A NT5DC2 TAOK2 COL4A4 PCDH9 CIRBP BATF3 GFER VAX2 PRDM8 SNX11 VPS4A PIP5K1A VRTN MTG1 OPRPN
RFX2 SLITRK5 SAP30BP RHOF GAP43 SEMA6C NRG2 CHD1 CIB2 DNAJB2 TPI1 IZUMO4 ATP6V0D1 PCDHB11 PSPH NFKBIB GOLPH3 MEGF8 PDK4 MYT1 FERMT2 NUDT18 NKX2-5 EMC9 SORBS1
EXD3 TMEM184C FUT6 CDH22 SEMA6B ACKR1 FPGS PRMT2IP XAB2 PIN1 USP46 EPO ERCC2 SYNGR3

Gene set: BRD-K76492619
